Gene list: GAS6-BT20
Species: Homo sapiens
Database: Enrichr library LINCS L1000 Ligand Perturbations
Set type: genes differentially expressed after treatment with a ligand
Resource: https://clue.io/

Up-regulated or higher (164):
ADA2, ADAMTS1, ADGRE5, ADH5, AKAP13, AKR1C3, ALG5, APOBEC3G, ARHGDIA, ATF3, BACE2, BCL2A1, BTBD3, C5AR1, CAMP, CCL4, CCNH, CD14, CD200, CD53, CD74, CDA, CDKN2A, CEBPD, CEP57,
CHN1, CHN2, CIAPIN1, CILP, CKB, CLCA1, CLIC3, CLTB, COL1A2, COL6A1, COL6A2, COPS5, CRIP1, CRISPLD2, CTPS1, CXCL9, DARS1, DDX21, DENND2D, DEPP1, DEPTOR, DFFB, DMTF1, DNM1L, EDNRA,
EIF5A, ELF3, FAIM, FAM13A, FAM162A, FAR2, FBLN1, FCER1G, FCN1, FGFR2, FGL2, G0S2, GAS7, GATM, GEM, GPNMB, GSN, GUCY1B1, GULP1, H2AZ2, HDAC9, HEPH, HES1, HLA-DPB1, HLA-DRB1,
HMGN3, HSPD1, IDO1, IFI30, IGFBP2, IGHM, IGSF6, IL1B, IL1RN, IMPA1, ITGAM, ITM2A, JUN, KAT6B, KLF2, KLF9, KLHDC2, LCN2, LCP2, LGALS3BP, LGALS4, LHFPL2, LSP1, LUM, MAN1A1,
MDFIC, MFAP2, MLLT11, MMP12, MMP19, MMP9, MRPL57, MUC13, NCOA2, NEAT1, NEK3, NGRN, NOTCH3, ODC1, OLFM4, PCOLCE, PCOLCE2, PLAAT3, PLBD1, PLCB3, PLS3, PMM2, PSMB10, PTGDS, PTPRC,
PYGB, RAB15, RAMP1, REEP5, REG1A, REG1B, REG3A, RESF1, RGS16, RHOV, SAMSN1, SAT1, SCD, SERPINB1, SERPINF1, SLC20A1, SMC1A, SMYD2, SNAI2, SNX7, SPINK4, SRD5A1, SRSF7, ST6GALNAC2, STK38L,
STUB1, SUV39H1, TAF9, TENT4A, TGFB1, TREM1, TSPAN8, TYROBP, UGT2B28, UTP14A, WARS1, WIPF1, YWHAZ, ZC3H13

Down-regulated or lower (147):
- PTPRO (protein tyrosine phosphatase receptor type O)
- PPM1A (protein phosphatase, Mg2+/Mn2+ dependent 1A)
- CYP2B7P (cytochrome P450 family 2 subfamily B member 7, pseudogene)
- MSMB (microseminoprotein beta)
- MPZL2 (myelin protein zero like 2)
- EIF5 (eukaryotic translation initiation factor 5)
- SLC26A2 (solute carrier family 26 member 2)
- PTPRN2 (protein tyrosine phosphatase receptor type N2)
- FAM171A1 (family with sequence similarity 171 member A1)
- IFI44L (interferon induced protein 44 like)
- COL4A3 (collagen type IV alpha 3 chain)
- PTP4A2 (protein tyrosine phosphatase 4A2)
- ARHGEF10 (Rho guanine nucleotide exchange factor 10)
- SLC34A2 (solute carrier family 34 member 2)
- BPIFA1 (BPI fold containing family A member 1)
- ADGRG6 (adhesion G protein-coupled receptor G6)
- CA12 (carbonic anhydrase 12)
- CXCL12 (C-X-C motif chemokine ligand 12)
- NOL3 (nucleolar protein 3)
- YWHAE (tyrosine 3-monooxygenase/tryptophan 5-monooxygenase activation protein epsilon)
- BBX (BBX high mobility group box domain containing)
- SLPI (secretory leukocyte peptidase inhibitor)
- CEMIP (cell migration inducing hyaluronidase 1)
- ARNT2 (aryl hydrocarbon receptor nuclear translocator 2)
- CP (ceruloplasmin)
- H2BC8 (H2B clustered histone 8)
- NNMT (nicotinamide N-methyltransferase)
- FCGR2B (Fc gamma receptor IIb)
- PTN (pleiotrophin)
- HBB (hemoglobin subunit beta)
- KRT23 (keratin 23)
- GATA3 (GATA binding protein 3)
- HSPA8 (heat shock protein family A (Hsp70) member 8)
- APLP2 (amyloid beta precursor like protein 2)
- AFF1 (ALF transcription elongation factor 1)
- CRK (CRK proto-oncogene, adaptor protein)
- DEFB1 (defensin beta 1)
- RYBP (RING1 and YY1 binding protein)
- FBXO21 (F-box protein 21)
- CD44 (CD44 molecule (IN blood group))
- MT1E (metallothionein 1E)
- LYPD3 (LY6/PLAUR domain containing 3)
- CSNK2A2 (casein kinase 2 alpha 2)
- PIP (prolactin induced protein)
- HEATR1 (HEAT repeat containing 1)
- PEG3 (paternally expressed 3)
- S100A2 (S100 calcium binding protein A2)
- BEX1 (brain expressed X-linked 1)
- KAZN (kazrin, periplakin interacting protein)
- EIF5A (eukaryotic translation initiation factor 5A)
- NPEPL1 (aminopeptidase like 1)
- DPYSL2 (dihydropyrimidinase like 2)
- SCGB2A2 (secretoglobin family 2A member 2)
- CDH2 (cadherin 2)
- DUSP1 (dual specificity phosphatase 1)
- KRT15 (keratin 15)
- DSC3 (desmocollin 3)
- EIF4B (eukaryotic translation initiation factor 4B)
- STEAP3 (STEAP3 metalloreductase)
- VAV3 (vav guanine nucleotide exchange factor 3)
- CRIM1 (cysteine rich transmembrane BMP regulator 1)
- ARL5A (ARF like GTPase 5A)
- GLTP (glycolipid transfer protein)
- TCEAL9 (transcription elongation factor A like 9)
- TGFBR3 (transforming growth factor beta receptor 3)
- PSD3 (pleckstrin and Sec7 domain containing 3)
- SFRP1 (secreted frizzled related protein 1)
- EIF1AY (eukaryotic translation initiation factor 1A Y-linked)
- NAP1L1 (nucleosome assembly protein 1 like 1)
- STAR (steroidogenic acute regulatory protein)
- PBX3 (PBX homeobox 3)
- SCGB1A1 (secretoglobin family 1A member 1)
- DEGS1 (delta 4-desaturase, sphingolipid 1)
- SELENOP (selenoprotein P)
- MT1X (metallothionein 1X)
- GPX3 (glutathione peroxidase 3)
- KRT81 (keratin 81)
- OPN3 (opsin 3)
- CDS1 (CDP-diacylglycerol synthase 1)
- CHRDL1 (chordin like 1)
- C1orf116 (chromosome 1 open reading frame 116)
- LY6D (lymphocyte antigen 6 family member D)
- DRC9 (dynein regulatory complex subunit 9)
- GNA15 (G protein subunit alpha 15)
- DDX3Y (DEAD-box helicase 3 Y-linked)
- FOSL1 (FOS like 1, AP-1 transcription factor subunit)
- SEZ6L2 (seizure related 6 homolog like 2)
- RRAS2 (RAS related 2)
- BCL11A (BCL11 transcription factor A)
- NAV3 (neuron navigator 3)
- EXT1 (exostosin glycosyltransferase 1)
- ANOS1 (anosmin 1)
- TMED2 (transmembrane p24 trafficking protein 2)
- S100A14 (S100 calcium binding protein A14)
- PDZK1 (PDZ domain containing 1)
- IGF2BP3 (insulin like growth factor 2 mRNA binding protein 3)
- CLGN (calmegin)
- STAT3 (signal transducer and activator of transcription 3)
- AGR2 (anterior gradient 2, protein disulphide isomerase family member)
- KRT14 (keratin 14)
- BSDC1 (BSD domain containing 1)
- TM4SF1 (transmembrane 4 L six family member 1)
- DUSP10 (dual specificity phosphatase 10)
- MAGED1 (MAGE family member D1)
- NPY1R (neuropeptide Y receptor Y1)
- HNRNPH1 (heterogeneous nuclear ribonucleoprotein H1)
- OAS1 (2'-5'-oligoadenylate synthetase 1)
- DCN (decorin)
- DKK1 (dickkopf Wnt signaling pathway inhibitor 1)
- COL4A6 (collagen type IV alpha 6 chain)
- AZGP1 (alpha-2-glycoprotein 1, zinc-binding)
- TFPI (tissue factor pathway inhibitor)
- SERPINA3 (serpin family A member 3)
- CD24 (CD24 molecule)
- SLC25A37 (solute carrier family 25 member 37)
- LBH (LBH regulator of Wnt signaling pathway)
- EFCAB14 (EF-hand calcium binding domain 14)
- MTCL1 (microtubule crosslinking factor 1)
- MAPT (microtubule associated protein tau)
- EFNA1 (ephrin A1)
- C6orf62 (chromosome 6 open reading frame 62)
- MAP7 (microtubule associated protein 7)
- OSBPL8 (oxysterol binding protein like 8)
- HEBP1 (heme binding protein 1)
- PCBP2 (poly(rC) binding protein 2)
- APBB2 (amyloid beta precursor protein binding family B member 2)
- SCGB1D2 (secretoglobin family 1D member 2)
- LIMCH1 (LIM and calponin homology domains 1)
- UGCG (UDP-glucose ceramide glucosyltransferase)
- OSMR (oncostatin M receptor)
- HSP90AB1 (heat shock protein 90 alpha family class B member 1)
- ZNF83 (zinc finger protein 83)
- SERPINA5 (serpin family A member 5)
- GUSBP3 (GUSB pseudogene 3)
- CYP4B1 (cytochrome P450 family 4 subfamily B member 1)
- SRGN (serglycin)
- SLC39A6 (solute carrier family 39 member 6)
- TFF1 (trefoil factor 1)
- RAB11FIP1 (RAB11 family interacting protein 1)
- MYBPC1 (myosin binding protein C1)
- LY6E (lymphocyte antigen 6 family member E)
- DRAM1 (DNA damage regulated autophagy modulator 1)
- COL4A5 (collagen type IV alpha 5 chain)
- CCN2 (cellular communication network factor 2)
- CRYBG1 (crystallin beta-gamma domain containing 1)
- PPP2R3A (protein phosphatase 2 regulatory subunit B''alpha)
- NFATC3 (nuclear factor of activated T cells 3)
